Soluble Guanylyl Cyclase Vcap GSE114738 3
Homo sapiens, Enrichr library RNAseq Automatic GEO Signatures Human

Study: GSE114738
Set type: genes differentially expressed between conditions of a GEO RNA-seq study

Up-regulated or higher (250):
AC093838.4, ACACA, ADAM32, ADAMTS3, ADAMTSL3, ADGRV1, AFF1, AGO3, AHNAK, AKAP11, AKAP13, AKAP9, ALMS1, AMOTL1, AP000769.1, AR, ARFGEF3, ARHGAP32, ARHGEF12, ARHGEF26, ARID2, ASB3, ASH1L, ASTN2, ATAD5,
ATG2B, ATRX, BEND4, BIRC6, BLOC1S6, BLTP1, BMPR2, BOD1L1, BPTF, C9orf152, CACNA1D, CAMK1D, CDK12, CDKL5, CEMIP2, CENPF, CFAP54, CFAP69, CHD2, CHD6, CLSTN2, CNOT6L, COBLL1, CPEB4, CRYBG1,
CYSLTR1, DGKH, DICER1, DMXL1, DMXL2, DOCK5, DSEL, DST, DYNC1H1, ELK4, EML6, EYA3, FAM241A, FARP1, FKBP5, FNIP2, FOXP1, FRAS1, FRK, FRYL, FTO, FUS, GCC2, GDF11, GIGYF2,
GOLGA4, GOLGA8B, GOLGB1, GRIA2, GRIP2, HECTD4, HELZ, HERC1, HERC2, HERC2P2, HNRNPA2B1, HNRNPA3, IL1RAPL1, INO80D, INTU, ITPR1, JMJD7-PLA2G4B, KALRN, KAT6A, KCNH8, KIAA1217, KIAA1328, KMT2A, KMT2C, KPNA5,
KYNU, LAMA3, LCOR, LENG8, LIPG, LNPEP, LPP, LRATD1, LRRC37A4P, LRRFIP1, LRRN1, MACF1, MAN2A2, MAP2, MDM4, MDN1, MIA3, MID1, MINDY2, MIPOL1, MKI67, MORC4, MYCBP2, MYH10, MYO6,
MYT1, NBEA, NBPF1, NBPF20, NBPF9, NCOA2, NCOR1, NEDD4, NFIB, NHLRC2, NIN, NKTR, NOPCHAP1, NPEPPS, NPY, NPY6RP, NR2C2, NRCAM, NRP1, OGT, OPRK1, PCLO, PCNT, PDE4DIP, PDLIM5,
PEG10, PHC3, PHIP, PIKFYVE, PLCB4, PLEKHH1, POLR3A, PRDM10, PRKCA, PRKDC, PRPF8, PRUNE2, PTP4A1, PURA, RAPH1, RASEF, RBBP6, RBM28, REL, RFX6, RIMBP2, RIMS2, RNF152, RNF38, ROCK1,
RP11-124L9.2, RPAP2, RSF1, SAMD4A, SESN3, SETD2, SFT2D2, SHH, SLC12A2, SLC30A4, SLC5A3, SLCO5A1, SMC1A, SNRNP200, SNX22, SOD2, SON, SPIN4, SPOCK1, SPTBN1, SREK1, SRRM1, SRSF11, SULT1B1, SYNE2,
SYNJ1, SYNM, SYNRG, SYTL2, SZT2, TACC1, TAF1, TAOK1, TBC1D8B, TEAD1, THOC2, TIMELESS, TJP1, TLK1, TMEFF2, TMEM182, TMEM212, TMEM45A, TNC, TNRC6A, TNRC6B, TPM3P9, TRIO, TRIP11, TRRAP,
TSC1, TSC22D1, TUNAR, UBR4, UNC13A, UNC80, USF3, USP24, USP34, UTRN, VPS13A, VPS13B, VPS13C, VPS13D, WASH5P, WDFY3, ZBTB20, ZC3H13, ZFC3H1, ZKSCAN8, ZNF431, ZNF462, ZNF507, ZNF652, ZZEF1

Down-regulated or lower (250):
RHOA, LPCAT1, FYN, H2AC6, RPSA, RPL18A, H3C1, CYC1, CTSF, UBC, SELENOH, AP1S1, ALDH1A3, ABHD12, COX5A, RPL35, WLS, CGREF1, TGM4, APH1A, GSTM3, NDRG1, CLDN4, NRN1, RPL24,
RP11-1035H13.3, RPL27, WDR54, NHSL1, TXNL4A, KLK2, RPS8, CERK, PRMT1, PRDX4, STARD10, OAZ1, PFKP, RAB31, MYC, H4C3, MXI1, ERI3, COX6A1, TNFSF15, RPL13A, PLOD1, TNNT1, COMMD7, PIH1D1,
ENO1, RPS5, TSPAN15, CDKN1A, ELOB, SHMT2, LDHA, PGAM1, SDC4, AHCY, ACTR1B, ADIRF, H4C15, CD99, SELENBP1, POLR2I, FZD4, PLOD2, VOPP1, RPS12, ADGRL3, QPRT, CALR, CBR1, RPLP0,
CLU, TMEM9, TBCB, COX8A, FKBP4, UBE2L6, RHOC, ATOH8, RCAN1, SNRPB, ALDOA, H1-2, H4C2, QSOX1, KLK3, FXYD3, RPL36, ECHS1, H1-4, GPX4, PDK1, CA12, SUMF2, TMEM54, GUCY1B1,
EEF1G, H2BC5, TRMT112, SMARCD2, PYCR1, MYL6, AMFR, EGLN3, PGAM5, ATP6V0B, KISS1R, VEGFA, CCT3, ANXA2, TMED3, MIF, H1-3, SLC3A1, NDUFA13, RPL37A, UBA52, HLA-A, CD63, BIRC5, CKB,
ID1, RHOB, SNRPD2, BSCL2, PKIG, UBE2E2, PHB1, PFKFB4, ID3, SNHG32, SURF4, LRRC75A, DDIT4, MKNK2, MGAT3, NTRK2, H3C10, RPS20, PSMB4, CRABP2, CDKN2A, RPS2, RPS14, RPL27A, VPS51,
ID4, AMD1, ST3GAL1, TALDO1, SLC16A10, H2BC13, BASP1, H2BC8, SLC39A1, HAX1, TSPO, NIPSNAP1, CTSH, PKM, PRIM1, TMEM141, TRGC2, LTAP1, PSMD8, SPINT2, NEDD9, IDH2, CAPNS1, GAPDH, NME2,
P4HA1, SLC16A3, P4HB, FAM174B, PLAT, NRIP3, MAPK4, C1orf115, CHST2, EEF2, RPL4, ATP5F1B, PEBP1, BCAP31, ACKR3, SCUBE2, IGFBP3, STC1, TPT1, RPS18, TMSB10, PRAME, UBE2S, VASP, TXNIP,
PTTG1IP, RPL19, CUEDC2, TRAF4, RPL15, PFKFB3, BTG3, ALDOC, C1QBP, RACK1, AKR1A1, BEX3, GTF3A, BNIP3P1, FAM162A, CA11, SNRPN, RPL18, BNIP3, GPI, DUSP2, GGT1, RPS6, SPAG4, PRAC1,
LITAF, NBEAL1, PRR15L, TPI1, PREX1, LY6E, AOX1, PHB2, FBLN2, RPS9, DHRS3, PPP1R14BP3, KLHDC3, TUBA1B, LAPTM4B, RPS10, HLA-B, PGK1, P4HA2, RPS7, PERP, XTBD1, HSD17B6, PSMB1, FIBP
